Organism: Homo sapiens
Source: Enrichr library HDSigDB Human 2021
Set type: gene signatures collected for Huntington's disease research
Resource: https://www.hdinhd.org/

Genes (93):
ABHD1 ACAA1 AGAP3 AKAP8L ALAS1 ATP5F1B ATXN7L1 AUH BHLHE40 BHLHE41 BNIP3 CHCHD3 CIART CLK4 COQ10B CRY2 CYP2A13 CYP2A6 CYP2A7 CYP4F11 CYP4F12 CYP4F2 CYP4F3 DAZAP1 DBP
DEDD2 DGKD DUSP2 DYRK1B EGLN2 GRB7 GYS2 HNRNPK IMP3 JADE1 KLF11 KLRC1 KLRC2 KLRC4 LIPG LLPH LRP4 MAFB MCOLN1 MKNK2 MTRR NAMPT NARF NDUFC2 NDUFC2-KCTD14
NDUFV2 NHLRC2 NOS3 NR1D1 NR1D2 PCSK4 PCYT2 PER1 PER2 PER3 PGAP1 PISD PLEKHG3 PMAIP1 PNPLA2 POR PPARGC1B PRKN PTCH1 RAPGEF1 RASIP1 RBM47 RHBDD2 RNF186 RNF39
SERPINE1 SERTAD2 SLC25A3 SOX7 STUB1 SYDE2 SYNE3 TBC1D10A TEF TNS2 TOB2 TRIOBP TXNIP USP2 WEE1 ZBED5 ZNF385B ZNF609

Set: Genes Up-Regulated In The Liver Of zQ175 Neo- Mice Vs WT GSE123657
Study: GSE123657
